# SLC43A3

Organism: Homo sapiens
Source: CM4AI KOLF21J CRISPRi Gene Perturbation Atlas, Harmonizome

Up-regulated genes (195):
SEC14L4, HIGD1B, LGALS7B, MPP4, KCNJ15, SMOC1, CFAP65, IRF8, CD200R1L, IZUMO1, RASSF5, SPAM1, KMO, C20orf144, TSC22D1, MORN5, SIDT1, EIF3CL, HHEX, CD68, SLC30A10, COL9A2, LHX8, CEP295, GGT7,
ARL13A, UFC1, CWC22, MFAP4, HTD2, OPRK1, UGT1A6, PCP4L1, PTPN7, TMEM171, OR52E4, LHX2, SV2C, PTGER3, RACGAP1, PPID, PCDH12, SHC2, UFSP1, BHMT2, ADAM18, BTBD19, PON1, ARGFX, NPR3,
VWA7, SPMIP2, IL11, NPIPB9, SLC2A7, ALDH3A1, CYP27B1, SPDYE6, UPK1A, SLC13A5, CLEC12A, FZD9, PLEK2, ABCA13, CYP2D6, RSPH10B2, FAM135B, PROB1, FLI1, TAS2R41, TMEM37, DHDH, GPR20, ELAPOR1, STT3B,
KIF5A, KCNA5, MAB21L2, GABRA1, FBLN7, AMH, FOXD1, PYGO1, UPK3B, ADAMTS15, PTGDS, DUSP26, ARHGEF38, SPEF1, GJA5, KLHDC8A, NEU4, CYSRT1, ISG20L2, STBD1, DNAH12, DSTN, ATG12, ABCD2, LANCL3,
CRHR1, TMC2, CYP2C18, GMNC, TUBA8, SRL, APOA5, TMEM82, SMIM43, SOCS1, MAP7D3, SPMIP8, ZNF784, MB, KCNC2, FDPS, ZSCAN5B, RAG1, SAMD15, ACKR1, ANGPTL5, NOD2, H2BK1, PARP3, TP53I11,
ERVV-1, SPMIP3, C2orf72, F2, FAM86B2, IKZF3, GBX1, TMEM255A, CTSF, ZDHHC11B, NXNL1, TTC22, SLC25A36, MYBPHL, BHLHE41, HS3ST4, OR10AG1, AMN, ZFP3, OXGR1, COL22A1, GGN, UQCC1, LPCAT2, CALR3,
KCNE2, PRSS41, AZU1, ADH4, ZC3H12D, MEIS2, MEIOSIN, IRGM, C4orf50, EMILIN3, LTBR, DUS1L, TMEM236, NME5, EGR2, TMEM179, GDF9, WNK3, CELF6, DCUN1D4, ATP2B3, LGR5, OAF, PPME1, ABCC12,
MYBPC1, RGPD1, MDGA1, ADRB2, TEX11, GSC2, METTL13, DHX58, CST1, OR14A2, APOE, STAP1, GABRE, PRSS55, TRPM2, COL6A6, SLC17A7, HTR2C, SERPINA5, SAAL1
